SIN3A
Homo sapiens, Harmonizome dataset CM4AI KOLF21J CRISPRi Gene Perturbation Atlas

SIN3 transcription regulator family member A. The protein encoded by this gene is a transcriptional regulatory protein. It contains paired amphipathic helix (PAH) domains, which are important for protein-protein interactions and may mediate repression by the Mad-Max complex. [provided by RefSeq, Jul 2008] (NCBI Entrez Gene Database, 25942)

Set type: gene perturbation
Association: gene-gene perturbation associations by differential expression of gene A following perturbation of gene B
Measurement: gene expression by RNA-seq

Increased expression (231):
CHADL, SLC15A5, FETUB, OLIG3, SULT1A3, SCNN1G, GPR21, ANKRD34A, OTUD6A, BIRC3, POSTN, PQBP1, PAX3, FBXL8, SERPINA10, ENTHD1, KLRK1, CELF3, CD1C, CELA3A, HES7, NCF2, OR10A4, TRPV3, RAPSN,
SNPH, AVP, OVCH1, CSNK2A3, MYL3, RTP1, CHRNA10, CFAP54, TMEM132C, BOLA2, SNAI2, ADH6, PTK6, TPM2, PSCA, CPB2, ACVRL1, MEIKIN, C8orf74, STX3, DLL4, GNRHR, LBX2, ANXA2R, PDE6C,
CIMIP2A, ADGRG3, OR51E1, FMO2, APOBEC3H, MIOX, TTR, DOK2, RASD1, MAGIX, OR7D2, HBG2, GBP1, MAP3K4-AS1, LOC124903233, PEAK3, IQCN, FLACC1, RTL9, CBLIF, MATCAP2, TENT4A, PHF24, PARVG, PRDM6,
CNTN5, ACMSD, LTBP2, PCDHB10, MAP1LC3C, PRB2, POMC, KLHL31, ACTL10, DNMT3L, SPDYE6, CRLF2, CD48, LRRN4CL, ACE2, WNT9B, SAMD11, RASAL3, SLAMF6, AWAT1, ZNF575, NAAA, NPNT, NTRK2, RBP4,
DMTN, GSTT2B, BTNL8, CPSF4L, KLF4, SLC52A1, PEBP4, HSD17B8, CCNDBP1, GABRR2, C6orf163, KCNK7, HPD, MAGEB17, SPRN, CIDEA, KCNC2, KRT10, MBOAT4, UBE2D1, EBF2, EBF4, TMSB4X, ENTPD2, DEFB135,
KLHL10, CITED1, SERPINB8, HLA-DMB, PCDH20, LRRN4, DRC1, STRC, LOXHD1, C8B, EPHA10, PCDHGA7, CRHR2, P2RY13, COX7B2, IL40, IL1B, DHH, KLK5, RSF1, ITGAL, CD177, ECM1, ROM1, TRPM5,
UQCR10, ITPKA, UCHL1, TRPM1, MT1M, AZU1, LCP2, ANGPTL6, NGDN, GPRC5D, CLPSL1, IFITM10, TSKS, ABHD1, TMIGD3, MRGPRX3, AGBL4, CLCNKA, SLX1A, C1orf105, POU3F3, ZC3H11B, C5orf46, EPO, COL12A1,
DDX4, DEFB134, TRAPPC9, ACTB, EFTUD2, EIF5A2, KCNK1, DUSP19, ADGRD2, NTMT2, GABRB1, CXCL1, GBA1, PDE11A, GYG2, MYZAP, ADAMTS18, ZC2HC1A, NDUFB6, DNAJA4, GLRX3, PLA2G15, SAMM50, NOTCH4, SPECC1L,
SCCPDH, NUDT22, RPL23A, NUDT16L1, ASTN2, KDF1, ICE2, CACNG4, SRP54, CCDC122, TIGD7, ZMAT1, TMEM147, RALBP1, PSMD11, PSMC4, NAA38, SLC25A46, MCAM, PARD6G, MTBP, MBTD1, MZT1, RPS15, STARD13,
ACTR3B, ATXN2, N4BP2, VAMP3, MAP2K3, IFI27L2

Decreased expression (121):
- TOMM40L (translocase of outer mitochondrial membrane 40 like)
- PLEKHN1 (pleckstrin homology domain containing N1)
- PTPRD (protein tyrosine phosphatase receptor type D)
- KLF11 (KLF transcription factor 11)
- CALB2 (calbindin 2)
- C19orf73 (chromosome 19 open reading frame 73)
- CDH1 (cadherin 1)
- TNXB (tenascin XB)
- UGCG (UDP-glucose ceramide glucosyltransferase)
- ACOXL (acyl-CoA oxidase like)
- FADS1 (fatty acid desaturase 1)
- CHRM2 (cholinergic receptor muscarinic 2)
- ZFYVE19 (zinc finger FYVE-type containing 19)
- NINL (ninein like)
- RNPEP (arginyl aminopeptidase)
- NPIPB2 (nuclear pore complex interacting protein family member B2)
- PCNX2 (pecanex 2)
- UNC5C (unc-5 netrin receptor C)
- GALNT1 (polypeptide N-acetylgalactosaminyltransferase 1)
- CGAS (cyclic GMP-AMP synthase)
- CFAP418 (cilia and flagella associated protein 418)
- H1-1 (H1.1 linker histone, cluster member)
- PKD2L2 (polycystin 2 like 2, transient receptor potential cation channel)
- TEAD4 (TEA domain transcription factor 4)
- NPIPB6 (nuclear pore complex interacting protein family member B6)
- INPP5J (inositol polyphosphate-5-phosphatase J)
- H3C11 (H3 clustered histone 11)
- IKZF3 (IKAROS family zinc finger 3)
- UPP2 (uridine phosphorylase 2)
- RNASE1 (ribonuclease A family member 1, pancreatic)
- KIF12 (kinesin family member 12)
- CXCL17 (C-X-C motif chemokine ligand 17)
- LRMDA (leucine rich melanocyte differentiation associated)
- STYK1 (STY kinase 1)
- RASD2 (RASD family member 2)
- TP53TG5 (TP53 target 5)
- LOX (lysyl oxidase)
- LAMA4 (laminin subunit alpha 4)
- DDX43 (DEAD-box helicase 43)
- TCL1B (TCL1 family AKT coactivator B)
- BRINP2 (BMP/retinoic acid inducible neural specific 2)
- SUSD2 (sushi domain containing 2)
- CATSPERT (catsper channel auxiliary subunit tau)
- GABRB2 (gamma-aminobutyric acid type A receptor subunit beta2)
- CD164L2 (CD164 molecule like 2)
- PRSS36 (serine protease 36)
- CA7 (carbonic anhydrase 7)
- LYG1 (lysozyme g1)
- RAD21L1 (RAD21 cohesin complex component like 1)
- INSM1 (INSM transcriptional repressor 1)
- FGR (FGR proto-oncogene, Src family tyrosine kinase)
- GRIN3A (glutamate ionotropic receptor NMDA type subunit 3A)
- NRIP2 (nuclear receptor interacting protein 2)
- SEC14L6 (SEC14 like lipid binding 6)
- ANKRD65 (ankyrin repeat domain 65)
- CAMK2B (calcium/calmodulin dependent protein kinase II beta)
- SNX31 (sorting nexin 31)
- TIGD3 (tigger transposable element derived 3)
- LAMB3 (laminin subunit beta 3)
- GOLGA8H (golgin A8 family member H)
- AIFM3 (AIF family member 3)
- CYP4Z1 (cytochrome P450 family 4 subfamily Z member 1)
- LRRC26 (leucine rich repeat containing 26)
- FCN3 (ficolin 3)
- TTBK1 (tau tubulin kinase 1)
- CREG1 (cellular repressor of E1A stimulated genes 1)
- P3H4 (prolyl 3-hydroxylase family member 4 (inactive))
- SMARCAD1 (SNF2 related chromatin remodeling ATPase with DExD box 1)
- CAPN7 (calpain 7)
- ARHGAP23 (Rho GTPase activating protein 23)
- PDE3A (phosphodiesterase 3A)
- RASIP1 (Ras interacting protein 1)
- GNG2 (G protein subunit gamma 2)
- BICD1 (BICD cargo adaptor 1)
- SPAST (spastin)
- OAZ2 (ornithine decarboxylase antizyme 2)
- NUP62 (nucleoporin 62)
- ASF1A (anti-silencing function 1A histone chaperone)
- PAQR3 (progestin and adipoQ receptor family member 3)
- SLC16A13 (solute carrier family 16 member 13)
- CRAT (carnitine O-acetyltransferase)
- DLGAP2 (DLG associated protein 2)
- LRRC17 (leucine rich repeat containing 17)
- SPSB1 (splA/ryanodine receptor domain and SOCS box containing 1)
- STAT4 (signal transducer and activator of transcription 4)
- ZNF550 (zinc finger protein 550)
- RAD51C (RAD51 paralog C)
- ATRX (ATRX chromatin remodeler)
- VMA21 (vacuolar ATPase assembly factor VMA21)
- ATP1A2 (ATPase Na+/K+ transporting subunit alpha 2)
- WDTC1 (WD and tetratricopeptide repeats 1)
- ZNF205 (zinc finger protein 205)
- PLEKHG5 (pleckstrin homology and RhoGEF domain containing G5)
- TESK1 (testis associated actin remodelling kinase 1)
- DAPK1 (death associated protein kinase 1)
- SYDE1 (synapse defective Rho GTPase activating protein 1)
- SOD2 (superoxide dismutase 2)
- CFD (complement factor D)
- PSME4 (proteasome activator subunit 4)
- P2RY14 (purinergic receptor P2Y14)
- GRIN2A (glutamate ionotropic receptor NMDA type subunit 2A)
- CLNS1A (chloride nucleotide-sensitive channel 1A)
- EFNA1 (ephrin A1)
- NR2C2AP (nuclear receptor 2C2 associated protein)
- LRRC4C (leucine rich repeat containing 4C)
- RGP1 (RGP1 partner of RAB6A GEF complex)
- QTRT2 (queuine tRNA-ribosyltransferase accessory subunit 2)
- DCP1A (decapping mRNA 1A)
- ZNF827 (zinc finger protein 827)
- MTMR6 (myotubularin related protein 6)
- RASSF5 (Ras association domain family member 5)
- MSH2 (mutS homolog 2)
- U2AF1L4 (U2 small nuclear RNA auxiliary factor 1 like 4)
- NINJ2 (ninjurin 2)
- NENF (neudesin neurotrophic factor)
- KDM5A (lysine demethylase 5A)
- TMEM178A (transmembrane protein 178A)
- BRAT1 (BRCA1 associated ATM activator 1)
- SAMHD1 (SAM and HD domain containing deoxynucleoside triphosphate triphosphohydrolase 1)
- LMBRD2 (LMBR1 domain containing 2)
- CSRNP3 (cysteine and serine rich nuclear protein 3)
